LJP006 SKBR3 3H-alvocidib-10
Homo sapiens, Enrichr library LINCS L1000 Chem Pert

Set type: genes differentially expressed after treatment with a drug or compound
Resource: https://clue.io/

Up-regulated or higher (41):
- PGK1 (phosphoglycerate kinase 1)
- FLNA (filamin A)
- TST (thiosulfate sulfurtransferase)
- PLS3 (plastin 3)
- ERLIN2 (ER lipid raft associated 2)
- COL5A2 (collagen type V alpha 2 chain)
- HOXC10 (homeobox C10)
- PLAAT4 (phospholipase A and acyltransferase 4)
- NTS (neurotensin)
- MME (membrane metalloendopeptidase)
- NT5DC2 (5'-nucleotidase domain containing 2)
- MYO6 (myosin VI)
- GSTP1 (glutathione S-transferase pi 1)
- SERPINE2 (serpin family E member 2)
- CETN2 (centrin 2)
- CLEC11A (C-type lectin domain containing 11A)
- H1-2 (H1.2 linker histone, cluster member)
- PRODH (proline dehydrogenase 1)
- NEFL (neurofilament light chain)
- SKIC2 (SKI2 subunit of superkiller complex)
- HSD17B4 (hydroxysteroid 17-beta dehydrogenase 4)
- CSTB (cystatin B)
- PYCARD (PYD and CARD domain containing)
- FBN2 (fibrillin 2)
- IDO1 (indoleamine 2,3-dioxygenase 1)
- COL3A1 (collagen type III alpha 1 chain)
- COL6A1 (collagen type VI alpha 1 chain)
- DBI (diazepam binding inhibitor, acyl-CoA binding protein)
- FST (follistatin)
- F8 (coagulation factor VIII)
- ME1 (malic enzyme 1)
- CAT (catalase)
- ANXA4 (annexin A4)
- MSRB1 (methionine sulfoxide reductase B1)
- SLC1A1 (solute carrier family 1 member 1)
- ALDH3A2 (aldehyde dehydrogenase 3 family member A2)
- SELENOP (selenoprotein P)
- UGP2 (UDP-glucose pyrophosphorylase 2)
- AGL (amylo-alpha-1,6-glucosidase and 4-alpha-glucanotransferase)
- LAGE3 (L antigen family member 3)
- ZNF91 (zinc finger protein 91)

Down-regulated or lower (97):
- ABL1 (ABL proto-oncogene 1, non-receptor tyrosine kinase)
- ADO (2-aminoethanethiol dioxygenase)
- AHR (aryl hydrocarbon receptor)
- APOLD1 (apolipoprotein L domain containing 1)
- ARID4B (AT-rich interaction domain 4B)
- ATF3 (activating transcription factor 3)
- AURKA (aurora kinase A)
- BCL10 (BCL10 immune signaling adaptor)
- BEX4 (brain expressed X-linked 4)
- BTG2 (BTG anti-proliferation factor 2)
- CADM1 (cell adhesion molecule 1)
- CCNF (cyclin F)
- CD93 (CD93 molecule)
- CDC25A (cell division cycle 25A)
- CDKN1B (cyclin dependent kinase inhibitor 1B)
- CDKN2AIP (CDKN2A interacting protein)
- CEBPB (CCAAT enhancer binding protein beta)
- CLDN4 (claudin 4)
- CPE (carboxypeptidase E)
- CRABP1 (cellular retinoic acid binding protein 1)
- DDIT4 (DNA damage inducible transcript 4)
- DEPP1 (DEPP autophagy regulator 1)
- DNAJB1 (DnaJ heat shock protein family (Hsp40) member B1)
- EIF5 (eukaryotic translation initiation factor 5)
- FBXL14 (F-box and leucine rich repeat protein 14)
- FEM1B (fem-1 homolog B)
- FRZB (frizzled related protein)
- FUBP1 (far upstream element binding protein 1)
- GATA3 (GATA binding protein 3)
- GEM (GTP binding protein overexpressed in skeletal muscle)
- GPATCH8 (G-patch domain containing 8)
- GRB7 (growth factor receptor bound protein 7)
- HERPUD1 (homocysteine inducible ER protein with ubiquitin like domain 1)
- HEXIM1 (HEXIM P-TEFb complex subunit 1)
- HEY1 (hes related family bHLH transcription factor with YRPW motif 1)
- HSF2 (heat shock transcription factor 2)
- HSPA6 (heat shock protein family A (Hsp70) member 6)
- HSPB8 (heat shock protein family B (small) member 8)
- ID1 (inhibitor of DNA binding 1)
- ID2 (inhibitor of DNA binding 2)
- ID3 (inhibitor of DNA binding 3)
- ID4 (inhibitor of DNA binding 4)
- IER2 (immediate early response 2)
- IER3 (immediate early response 3)
- IER5 (immediate early response 5)
- ISG20L2 (interferon stimulated exonuclease gene 20 like 2)
- KHDC4 (KH domain containing 4, pre-mRNA splicing factor)
- KLK7 (kallikrein related peptidase 7)
- KRT19 (keratin 19)
- KRT23 (keratin 23)
- KRT7 (keratin 7)
- LGALS1 (galectin 1)
- MAT2A (methionine adenosyltransferase 2A)
- MCL1 (MCL1 apoptosis regulator, BCL2 family member)
- MED1 (mediator complex subunit 1)
- MED17 (mediator complex subunit 17)
- MYC (MYC proto-oncogene, bHLH transcription factor)
- NET1 (neuroepithelial cell transforming 1)
- NFKBIA (NFKB inhibitor alpha)
- NUP62 (nucleoporin 62)
- NXT1 (nuclear transport factor 2 like export factor 1)
- PARP2 (poly(ADP-ribose) polymerase 2)
- PEA15 (proliferation and apoptosis adaptor protein 15)
- PEG10 (paternally expressed 10)
- PER2 (period circadian regulator 2)
- PFKFB3 (6-phosphofructo-2-kinase/fructose-2,6-biphosphatase 3)
- PLAGL2 (PLAG1 like zinc finger 2)
- PLK1 (polo like kinase 1)
- PLK2 (polo like kinase 2)
- PNMA1 (PNMA family member 1)
- PROM1 (prominin 1)
- PTGS2 (prostaglandin-endoperoxide synthase 2)
- RAE1 (ribonucleic acid export 1)
- RAP2B (RAP2B, member of RAS oncogene family)
- RBM15 (RNA binding motif protein 15)
- RNF139 (ring finger protein 139)
- SESN1 (sestrin 1)
- SIAH1 (siah E3 ubiquitin protein ligase 1)
- SLC30A1 (solute carrier family 30 member 1)
- SPINK1 (serine peptidase inhibitor Kazal type 1)
- SSBP2 (single stranded DNA binding protein 2)
- TBP (TATA-box binding protein)
- TBX3 (T-box transcription factor 3)
- TFAP2C (transcription factor AP-2 gamma)
- TIPARP (TCDD inducible poly(ADP-ribose) polymerase)
- TM4SF1 (transmembrane 4 L six family member 1)
- TRIB3 (tribbles pseudokinase 3)
- USP1 (ubiquitin specific peptidase 1)
- VEGFA (vascular endothelial growth factor A)
- WDR82 (WD repeat domain 82)
- WEE1 (WEE1 G2 checkpoint kinase)
- WIPF2 (WAS/WASL interacting protein family member 2)
- WT1 (WT1 transcription factor)
- ZFP36L2 (ZFP36 like 2 zinc finger CCCH-type)
- ZMIZ1 (zinc finger MIZ-type containing 1)
- ZNF217 (zinc finger protein 217)
- ZNF22 (zinc finger protein 22)
